Organism: Homo sapiens
Source: Harmonizome dataset CMAP Signatures of Differentially Expressed Genes for Small Molecules
Set type: small molecule perturbation
Association: gene-small molecule associations by differential expression of gene following small molecule perturbation
Measurement: gene expression by microarray

Increased expression (97):
PLAT, BBC3, TEF, TIMELESS, B3GALT4, CHRNA9, COL8A1, SULT1B1, ARHGEF1, PHF14, SS18, APBB2, ARID1A, SNCA, DUSP1, NDUFA2, STBD1, NNMT, SERPINB13, NRP2, KCTD13, NUMA1, WDR33, SLC22A14, UNC119,
NUDT6, RUNX1-IT1, CNKSR2, SCAND2P, ATP1A2, CHRNB2, DHRS9, FCN2, PTBP3, TNFRSF9, PER1, PAFAH2, DSTYK, NAV2, COL2A1, MIIP, PLCH1, SEMA3B, FOSL2, BLTP3B, GATA2, NOX1, ZNF384, SRD5A3, ARHGAP28,
OSBPL10, PMS2P2, SCNN1A, RBM48, CDC25A, DTNA, ZNF492, NF1, ADARB1, PDE4DIP, EFNB2, KMT5A, NOL10, TNFRSF8, IL17RB, IKBKE, PRKAA1, SPTLC2, CNOT4, SLITRK5, ABHD2, RAB36, TPP1, RAD50, ECE1,
RHOBTB2, IGHG1, HCFC1, IKZF5, SLC20A2, LAMC2, SLC48A1, MT1X, NR4A1, PIPOX, SLC25A21, FAM234B, THBS1, ATP6V1D, ZNF205, MAPK7, SORCS3, MAPRE2, USB1, GP2, PDLIM7, POLL

Decreased expression (99):
- AARS1 (alanyl-tRNA synthetase 1)
- ABTB2 (ankyrin repeat and BTB domain containing 2)
- AFAP1 (actin filament associated protein 1)
- ARHGEF5 (Rho guanine nucleotide exchange factor 5)
- ARL15 (ARF like GTPase 15)
- ATP8B1 (ATPase phospholipid transporting 8B1)
- B4GALNT1 (beta-1,4-N-acetyl-galactosaminyltransferase 1)
- BCORL1 (BCL6 corepressor like 1)
- BICRA (BRD4 interacting chromatin remodeling complex associated protein)
- BOLA1 (bolA family member 1)
- CBR4 (carbonyl reductase 4)
- CBX7 (chromobox 7)
- CHPF (chondroitin polymerizing factor)
- CLEC2B (C-type lectin domain family 2 member B)
- CORO2A (coronin 2A)
- CYP27B1 (cytochrome P450 family 27 subfamily B member 1)
- DNAJC12 (DnaJ heat shock protein family (Hsp40) member C12)
- DYSF (dysferlin)
- EFL1 (elongation factor like GTPase 1)
- EHD3 (EH domain containing 3)
- ELP3 (elongator acetyltransferase complex subunit 3)
- EPPK1 (epiplakin 1)
- ERN2 (endoplasmic reticulum to nucleus signaling 2)
- FUZ (fuzzy planar cell polarity protein)
- FZD8 (frizzled class receptor 8)
- GALNT14 (polypeptide N-acetylgalactosaminyltransferase 14)
- GPATCH2 (G-patch domain containing 2)
- GRAMD2B (GRAM domain containing 2B)
- HDAC9 (histone deacetylase 9)
- HIRA (histone cell cycle regulator)
- HSD17B14 (hydroxysteroid 17-beta dehydrogenase 14)
- IFIT1 (interferon induced protein with tetratricopeptide repeats 1)
- IFIT2 (interferon induced protein with tetratricopeptide repeats 2)
- IL1B (interleukin 1 beta)
- IL7R (interleukin 7 receptor)
- IPPK (inositol-pentakisphosphate 2-kinase)
- IRF1 (interferon regulatory factor 1)
- JHY (junctional cadherin complex regulator)
- KDM5C (lysine demethylase 5C)
- KIF3A (kinesin family member 3A)
- KRI1 (KRI1 homolog)
- LUC7L (LUC7 like)
- LYPD1 (LY6/PLAUR domain containing 1)
- MAPKAP1 (MAPK associated protein 1)
- MBIP (MAP3K12 binding inhibitory protein 1)
- MED15 (mediator complex subunit 15)
- MRPL28 (mitochondrial ribosomal protein L28)
- MRPL41 (mitochondrial ribosomal protein L41)
- NOTCH1 (notch receptor 1)
- NR3C2 (nuclear receptor subfamily 3 group C member 2)
- NRSN2 (neurensin 2)
- PARD6A (par-6 family cell polarity regulator alpha)
- PCID2 (PCI domain containing 2)
- PCYT2 (phosphate cytidylyltransferase 2, ethanolamine)
- PDXDC1 (pyridoxal dependent decarboxylase domain containing 1)
- PEX13 (peroxisomal biogenesis factor 13)
- PIGL (phosphatidylinositol glycan anchor biosynthesis class L)
- PIM2 (Pim-2 proto-oncogene, serine/threonine kinase)
- PIP5K1C (phosphatidylinositol-4-phosphate 5-kinase type 1 gamma)
- PLA2G7 (phospholipase A2 group VII)
- PLAU (plasminogen activator, urokinase)
- PLEKHM2 (pleckstrin homology and RUN domain containing M2)
- POLR2J2 (RNA polymerase II subunit J2)
- PPL (periplakin)
- PRELID3A (PRELI domain containing 3A)
- PRR3 (proline rich 3)
- PTPN9 (protein tyrosine phosphatase non-receptor type 9)
- PYCR3 (pyrroline-5-carboxylate reductase 3)
- RAB4B (RAB4B, member RAS oncogene family)
- RASA2 (RAS p21 protein activator 2)
- RIBC2 (RIB43A domain with coiled-coils 2)
- RIN1 (Ras and Rab interactor 1)
- RNPEPL1 (arginyl aminopeptidase like 1)
- RPUSD2 (RNA pseudouridine synthase domain containing 2)
- SATB1 (SATB homeobox 1)
- SH2D4A (SH2 domain containing 4A)
- SKIC2 (SKI2 subunit of superkiller complex)
- SLC1A3 (solute carrier family 1 member 3)
- SLC25A23 (solute carrier family 25 member 23)
- SLC25A40 (solute carrier family 25 member 40)
- SLC29A3 (solute carrier family 29 member 3)
- SLC35G2 (solute carrier family 35 member G2)
- SLC46A3 (solute carrier family 46 member 3)
- SNPH (syntaphilin)
- STAG3 (STAG3 cohesin complex component)
- TENM4 (teneurin transmembrane protein 4)
- TMEM156 (transmembrane protein 156)
- TMEM183A (transmembrane protein 183A)
- TRIM45 (tripartite motif containing 45)
- UBE2NL (ubiquitin conjugating enzyme E2 N like (gene/pseudogene))
- YJU2 (YJU2 splicing factor homolog)
- ZNF177 (zinc finger protein 177)
- ZNF324 (zinc finger protein 324)
- ZNF331 (zinc finger protein 331)
- ZNF34 (zinc finger protein 34)
- ZNF528 (zinc finger protein 528)
- ZNF668 (zinc finger protein 668)
- ZNF747 (zinc finger protein 747)
- ZXDC (ZXD family zinc finger C)

Gene list: budesonide-6330
